Organism: Homo sapiens
Source: Harmonizome dataset Carcinogenome Chemical Perturbation Carcinogenicity Signatures
Set type: small molecule perturbation
Association: gene-small molecule perturbation associations by differential expression of gene following small molecule perturbation
Measurement: gene expression by L1000 assay

Increased expression (38):
- BPHL (biphenyl hydrolase like)
- MAP7 (microtubule associated protein 7)
- GPER1 (G protein-coupled estrogen receptor 1)
- STK10 (serine/threonine kinase 10)
- EVL (Enah/Vasp-like)
- CXCL2 (C-X-C motif chemokine ligand 2)
- P4HTM (prolyl 4-hydroxylase, transmembrane)
- NOTCH1 (notch receptor 1)
- NR3C1 (nuclear receptor subfamily 3 group C member 1)
- MCOLN1 (mucolipin TRP cation channel 1)
- EPN2 (epsin 2)
- DYNLT3 (dynein light chain Tctex-type 3)
- LPAR2 (lysophosphatidic acid receptor 2)
- E2F2 (E2F transcription factor 2)
- MYLK (myosin light chain kinase)
- CASP2 (caspase 2)
- GSTZ1 (glutathione S-transferase zeta 1)
- ZFP36 (ZFP36 zinc finger CCCH-type)
- IPO13 (importin 13)
- NUP85 (nucleoporin 85)
- JADE2 (jade family PHD finger 2)
- HLA-DMA (major histocompatibility complex, class II, DM alpha)
- MEST (mesoderm specific transcript)
- CCNH (cyclin H)
- HLA-DRA (major histocompatibility complex, class II, DR alpha)
- RRS1 (regulator of ribosome synthesis 1)
- ADIPOR1 (adiponectin receptor 1)
- GPATCH8 (G-patch domain containing 8)
- SFTPB (surfactant protein B)
- ELAC2 (elaC ribonuclease Z 2)
- DDX24 (DEAD-box helicase 24)
- IQGAP1 (IQ motif containing GTPase activating protein 1)
- PTK2 (protein tyrosine kinase 2)
- SSR1 (signal sequence receptor subunit 1)
- RPS6KA1 (ribosomal protein S6 kinase A1)
- TGFBR2 (transforming growth factor beta receptor 2)
- CD40 (CD40 molecule)
- MRC1 (mannose receptor C-type 1)

Decreased expression (32):
TRIB3 PCNA ZNF586 ZDHHC6 TARBP1 COG2 HERPUD1 IDH1 ST6GALNAC2 LDHD DERA ZMIZ1 CASP7 SYNGAP1 TM9SF3 PDZD2 NR2F6 GNAS SCAND1 FBXL12 TCTN1 MAPK13 RRP12 ERC2 GET1
TUBA4A FAM32A DNAJB2 DNAJA3 CAB39 NCOA6 BUD31

Set: CRCGN010_HEPG2_24H:P21
benzoic acid, sodium 10.05 um perturbation at 24 h in HEPG2 (Carcinogenome)
